Gene set: BRD-K05396879_15-delta prostaglandin J2_SKB_24.0_h_10.0_um
Species: Homo sapiens
Database: Harmonizome dataset LINCS L1000 CMAP Signatures of Differentially Expressed Genes for Small Molecules
Set type: small molecule perturbation
Association: gene-small molecule associations by differential expression of gene following small molecule perturbation
Measurement: gene expression by L1000 assay

Increased expression (76):
1060P11.3, AK4, AKR1B10, AKR1C1, ALDH1A2, ALDH3A1, ALDH3A2, ANPEP, ANXA7, ATF3, ATP1B1, ATP1B3, BAG3, BLVRB, BMP7, BNIP3, CA12, CBR1, CBR3, CHPT1, CLIC1, CLU, CTSB, CTSL, CXCL5,
DDX10, DSP, EIF1AY, EIF4E, EMC3, EPHX1, G6PD, GCH1, GCLM, GLA, GULP1, HAS2, HK1, HMOX1, HSP90AA1, HSPA1A, IL13RA2, KDM5D, KYNU, LAMTOR3, LEF1, MAB21L2, MAF, MCUR1, ME1,
MME, MMP1, MSX1, NQO1, PDLIM4, PGRMC1, PHLDA1, PIR, PRDX1, RAB11A, RPS4Y1, RPS6KA1, SLC47A1, SLC5A3, SOAT1, SOX9, TBX3, TLR4, TNPO1, TOM1L1, TRIM16, TXN, TXNRD1, UCHL1, WFS1,
XPNPEP1

Decreased expression (74):
A2M ABLIM1 ACAT2 ACTA1 ACTC1 ADARB1 ANKRD10 ANOS1 AQP1 ARHGAP29 ARMCX2 AUTS2 C7 CACNA2D2 CDC25B CDC42EP3 CELF2 CILP CPE DAPK1 DBI DCN DEPTOR DES DHDDS
DTX4 EPAS1 ERBB2 ERBB3 FARP1 FHL2 FRY HOPX IFITM1 IFITM2 IFITM3 IGF1 IGKC IGL ITM2C KLHL41 LITAF MAGED2 MARCKSL1 MATN2 MN1 MT1E MTSS1 MYH3 NEB
NXN PDLIM3 PEG10 PTGIS RGCC RGS2 RNASE1 SCD SH3BGRL SLC2A10 SOX4 SPON1 ST6GAL1 STMN1 THBS1 TMSB15A TNNC2 TPM1 TPSAB1 TPSB2 TTC3 TTN XIST ZMYND11
